# BRD-K45978015

Organism: Homo sapiens
Source: Harmonizome dataset LINCS L1000 CMAP Chemical Perturbation Consensus Signatures
Set type: small molecule perturbation
Association: gene-small molecule associations by differential expression of gene following small molecule perturbation
Measurement: gene expression by L1000 assay

Increased expression (214):
CKS2 ARMC1 SMIM8 GAB1 ZWILCH ABHD17B MRPL39 SNAPC3 PSMD12 GUSBP3 AUH PUM2 DZIP1 FAM13B TEFM BICD2 SEMA6A PCLAF STRN3 LRRC37A3 ABHD18 MAN1A1 TIGAR NUBPL RB1
TMPO ATAD2 MINDY2 RMI1 SKP2 UBE2K JUN SMC2 CEP350 PKN2 ARL5A GTF2A2 SMAD4 ACTR2 PEX3 PALS1 MSH2 MTF2 CEP83 KCTD9 SMNDC1 DCK STOM LMO2 PDE4B
NTM SCAMP1 BARD1 CARD8 EMC8 NOL11 PEX1 ZNF277 MERTK SLC35A5 AGPAT5 ETNK1 STAM2 UBE2B NDUFA8 ADGRL2 SOS1 RPRD1A NIPBL OGG1 PTCD2 ZBTB35 SLC2A5 TSC22D2 NSUN6
DLAT NEK7 TMEM47 SUMO4 CALD1 KIF3A GNAI3 PRR5L VPS13A GATC TFB1M ASF1A ZNF652 TBL1XR1 CNOT8 FGD6 LRRC40 EXO1 RB1CC1 MELK NR1D2 SMAD5 FZD6 NR3C2 MOB4
INTS13 SCAF11 ACADM PTCD3 SDHD CCNG1 HACD3 RCN2 DCTN4 SMURF2 MED21 TUBGCP4 COX5A SLC35D1 SMC3 FZD1 ME2 TMEM230 ZBTB1 CDC14B OAS1 KPNA2 RCBTB1 GDE1 BTBD1
PRIM2 RAB1A ZNF217 TTC33 AZIN1 UGP2 RNF139 DR1 MAT2B L2HGDH CKAP2 MED13 RAB9A RBBP4 EXOC5 TASOR2 RBM12B MUC2 BORA KRAS ATXN7 RAD21 RXYLT1 LEPROT CFAP20
SIAH1 CSNK1G3 POLR1D PBK ATP6V1G1 MATR3 TOX HELZ CROT SYNJ2BP ATP1B1 RNF138 SHOC2 CARMIL1 HDGFL3 FASTKD3 WASF3 RIN2 SUZ12 PAIP1 ARHGEF6 IDH3A RUFY3 ATP5PD ARMC8
ASXL2 MARCHF7 KHDRBS3 RUNDC3B KLHL9 CRLF3 CHSY1 DMD RRM2 SPTSSA KCNK1 XPO7 METAP1 PCMTD2 USP6NL ZNF536 MRPS28 RPS6KA3 DNAJC16 PPM1A SLC31A2 DNAAF2 CLDND1 HNRNPK ATP5PF
OSGEPL1 SLC35D2 UBE2D2 IFT81 MRPL13 FASTKD1 F2RL1 PPM1D NAA15 NFYB CHD9 B3GNT2 SORBS1 ABHD3

Decreased expression (243):
DNM1, LGALS8, SLC11A2, TCIRG1, EML3, TAPBP, RRBP1, AP5Z1, EXOC3, YIPF2, CUL7, AARS1, DXO, TOM1, TMEM222, CBS, CAMTA2, COL18A1, ASB1, HDGF, PTK7, SHMT2, GARS1, PCK2, NRGN,
ARFGAP2, SREBF2, ZMIZ2, NUCB1, TBCD, DTNB, NUDCD3, AP2A2, ZNF467, VOPP1, PRAF2, YKT6, TNFRSF25, DDIT4, ACADVL, TMEM214, FBXO7, YARS1, FBRS, PYCR1, ZNF408, ARAF, ARFGAP3, LCN2, TAFAZZIN,
ABCA7, SEC61A1, NRSN2, CHRD, GMPPA, CUL9, UTS2, WDR46, INTS1, RHBDD3, CFP, ZBTB17, IFT122, CHD3, PLXND1, RING1, CPNE7, ISYNA1, LMF2, ARPC4, ZNF282, POLD2, ADGRB2, ZC3H12A, KAT5,
S100A12, SSTR4, TUBGCP2, BMP1, C1orf159, CCNL2, TFE3, SDC4, DDX56, LIF, AARSD1, ITPK1, KLC2, NCDN, INPPL1, YIPF3, PHGDH, MPRIP, DGKZ, ALG12, MEA1, IGHMBP2, RAMP2, RBCK1, SBNO2,
GPR37L1, PLEKHM2, ATAD3A, SIL1, TIMM22, SERPINH1, ATP13A1, FKBP10, PLXNA3, BAG6, MTHFR, WDR13, TPSAB1, RELB, GANAB, GTPBP1, MLPH, THBS3, CLN6, ACP2, SLC1A5, VPS39, BPI, GTPBP2, IDH3G,
COL2A1, LIMS2, SAA3P, RNPEPL1, DMP1, ARPC1B, CHPF, RXRB, SKIC2, IGFBP2, SLC7A5, DENND4B, TRMT1, DVL2, INO80B, PCIF1, BMP8B, PKN1, ABCB8, RPS6KB2, SPCS3, SLC6A9, NUCB2, GPAA1, TAF15,
ARMCX6, ZNF862, CCDC106, PRG3, LCAT, EHBP1L1, TBC1D17, COASY, PRKCSH, ADGRG3, RNF40, DTX3, ADRA1B, LAMA5, PNPLA6, FAM50A, CCDC9, DIRAS2, ARHGAP4, DCAF1, TDRKH, TPD52L2, SLC39A1, NAA60, NCAPH2,
ZNF787, TSC2, TCF25, LDOC1, NOTCH3, B3GAT3, LCN1, SUPT6H, QPRT, NCR1, AP1M2, BRD9, PRR36, ADAP1, GALR2, KCNH1, ARHGEF1, BCAT2, MYH7B, FSHR, XBP1, PDCD1, NAPA, CELSR3, IQSEC3,
AGRN, TPSD1, COL7A1, NENF, SUPT5H, SIK3, MVD, HDLBP, ENO3, SLC29A1, SBF1, INF2, PTPA, FXYD7, COG4, SLC4A2, FKBP9, VARS1, ATP8B2, HPN, GNPDA1, MLST8, BSCL2, OTUB1, PROP1,
SIGLEC6, EHMT2, RUSF1, TBC1D10B, GCN1, PRR14, GMEB2, PAX1, LYPLA2, UBXN6, FASTK, FUS, C11orf24, CXXC1, SLC3A2, ZNF580, AANAT, PBX2P1
